# CPC013 MCF7 24H-s1085-10.0

Organism: Homo sapiens
Source: Enrichr library LINCS L1000 Chem Pert
Set type: genes differentially expressed after treatment with a drug or compound
Resource: https://clue.io/

Up-regulated or higher (118):
- DST (dystonin)
- KRT31 (keratin 31)
- NR2F6 (nuclear receptor subfamily 2 group F member 6)
- NPR2 (natriuretic peptide receptor 2)
- NOTCH1 (notch receptor 1)
- GNA11 (G protein subunit alpha 11)
- CRYGB (crystallin gamma B)
- RAB3GAP2 (RAB3 GTPase activating non-catalytic protein subunit 2)
- OGFOD1 (2-oxoglutarate and iron dependent oxygenase domain containing 1)
- CDO1 (cysteine dioxygenase type 1)
- PID1 (phosphotyrosine interaction domain containing 1)
- APBB2 (amyloid beta precursor protein binding family B member 2)
- AURKA (aurora kinase A)
- BIN3 (bridging integrator 3)
- NOX4 (NADPH oxidase 4)
- RPS16 (ribosomal protein S16)
- DTX2 (deltex E3 ubiquitin ligase 2)
- RMC1 (regulator of MON1-CCZ1)
- CLU (clusterin)
- ARID1A (AT-rich interaction domain 1A)
- DICER1 (dicer 1, ribonuclease III)
- NPM1 (nucleophosmin 1)
- PRR14 (proline rich 14)
- FSHB (follicle stimulating hormone subunit beta)
- ZNF83 (zinc finger protein 83)
- CA5BP1 (carbonic anhydrase 5B pseudogene 1)
- CTSS (cathepsin S)
- CRH (corticotropin releasing hormone)
- OGFRL1 (opioid growth factor receptor like 1)
- EIF3B (eukaryotic translation initiation factor 3 subunit B)
- TCP10L3 (t-complex 10 like 3 (pseudogene))
- ZC3H7B (zinc finger CCCH-type containing 7B)
- HTR3A (5-hydroxytryptamine receptor 3A)
- GALR2 (galanin receptor 2)
- CCNA1 (cyclin A1)
- DCTD (dCMP deaminase)
- CEP85 (centrosomal protein 85)
- ZNF821 (zinc finger protein 821)
- HBS1L (HBS1 like translational GTPase)
- SIRT3 (sirtuin 3)
- MAP3K4 (mitogen-activated protein kinase kinase kinase 4)
- DLGAP1 (DLG associated protein 1)
- CCDC144A (coiled-coil domain containing 144A)
- MXI1 (MAX interactor 1, dimerization protein)
- NR3C1 (nuclear receptor subfamily 3 group C member 1)
- CCNA2 (cyclin A2)
- DPM2 (dolichyl-phosphate mannosyltransferase subunit 2, regulatory)
- ABCC3 (ATP binding cassette subfamily C member 3)
- AASS (aminoadipate-semialdehyde synthase)
- NPAS2 (neuronal PAS domain protein 2)
- CFH (complement factor H)
- ALDH1A2 (aldehyde dehydrogenase 1 family member A2)
- ISG20L2 (interferon stimulated exonuclease gene 20 like 2)
- CALU (calumenin)
- ATP6V0A2 (ATPase H+ transporting V0 subunit a2)
- LST1 (leukocyte specific transcript 1)
- CHD5 (chromodomain helicase DNA binding protein 5)
- COPS8 (COP9 signalosome subunit 8)
- GHR (growth hormone receptor)
- PTK2B (protein tyrosine kinase 2 beta)
- TLR5 (toll like receptor 5)
- IFT122 (intraflagellar transport 122)
- HHLA1 (HHLA1 neighbor of OC90)
- CAPRIN1 (cell cycle associated protein 1)
- LMO4 (LIM domain only 4)
- CD3E (CD3 epsilon subunit of T-cell receptor complex)
- CACNA1D (calcium voltage-gated channel subunit alpha1 D)
- HTR5A (5-hydroxytryptamine receptor 5A)
- DHRS12 (dehydrogenase/reductase 12)
- CEP68 (centrosomal protein 68)
- HAB1
- MELK (maternal embryonic leucine zipper kinase)
- MPC2 (mitochondrial pyruvate carrier 2)
- TDRD3 (tudor domain containing 3)
- PKP3 (plakophilin 3)
- ADCYAP1 (adenylate cyclase activating polypeptide 1)
- GNAI3 (G protein subunit alpha i3)
- ST3GAL6 (ST3 beta-galactoside alpha-2,3-sialyltransferase 6)
- ENTPD4 (ectonucleoside triphosphate diphosphohydrolase 4)
- BBIP1 (BBSome interacting protein 1)
- CARD8 (caspase recruitment domain family member 8)
- PPP6R1 (protein phosphatase 6 regulatory subunit 1)
- DR1 (down-regulator of transcription 1)
- ABCC6 (ATP binding cassette subfamily C member 6)
- PIK3R4 (phosphoinositide-3-kinase regulatory subunit 4)
- LIG3 (DNA ligase 3)
- CDKN2A (cyclin dependent kinase inhibitor 2A)
- AOX1 (aldehyde oxidase 1)
- PPP1R3D (protein phosphatase 1 regulatory subunit 3D)
- MCOLN1 (mucolipin TRP cation channel 1)
- CEP164 (centrosomal protein 164)
- KDM4A (lysine demethylase 4A)
- DPT (dermatopontin)
- LMX1B (LIM homeobox transcription factor 1 beta)
- ENSA (endosulfine alpha)
- CRYGC (crystallin gamma C)
- APOE (apolipoprotein E)
- DDX52 (DExD-box helicase 52)
- KAT8 (lysine acetyltransferase 8)
- COPS7B (COP9 signalosome subunit 7B)
- RARB (retinoic acid receptor beta)
- LEPR (leptin receptor)
- NEU2 (neuraminidase 2)
- SMC1A (structural maintenance of chromosomes 1A)
- VCAM1 (vascular cell adhesion molecule 1)
- ARHGAP19 (Rho GTPase activating protein 19)
- TCF20 (transcription factor 20)
- DDR1 (discoidin domain receptor tyrosine kinase 1)
- AGPAT4 (1-acylglycerol-3-phosphate O-acyltransferase 4)
- COL1A1 (collagen type I alpha 1 chain)
- ITGB3 (integrin subunit beta 3)
- ZWINT (ZW10 interacting kinetochore protein)
- ADAM23 (ADAM metallopeptidase domain 23)
- ZWILCH (zwilch kinetochore protein)
- DMTN (dematin actin binding protein)
- ISYNA1 (inositol-3-phosphate synthase 1)
- DTL (denticleless E3 ubiquitin protein ligase adapter)
- CACNA1F (calcium voltage-gated channel subunit alpha1 F)

Down-regulated or lower (98):
- ATP6V1D (ATPase H+ transporting V1 subunit D)
- ZMYM2 (zinc finger MYM-type containing 2)
- HLA-DMA (major histocompatibility complex, class II, DM alpha)
- CDC25A (cell division cycle 25A)
- HLA-DRA (major histocompatibility complex, class II, DR alpha)
- GLOD4 (glyoxalase domain containing 4)
- ASMT (acetylserotonin O-methyltransferase)
- CCDC85B (coiled-coil domain containing 85B)
- CASP2 (caspase 2)
- DSP (desmoplakin)
- GABRR2 (gamma-aminobutyric acid type A receptor subunit rho2)
- CHRNG (cholinergic receptor nicotinic gamma subunit)
- EFCAB14 (EF-hand calcium binding domain 14)
- MAPK13 (mitogen-activated protein kinase 13)
- CALY (calcyon neuron specific vesicular protein)
- ATRX (ATRX chromatin remodeler)
- BHLHE40 (basic helix-loop-helix family member e40)
- FBLN2 (fibulin 2)
- UBE3B (ubiquitin protein ligase E3B)
- GPR161 (G protein-coupled receptor 161)
- SHB (SH2 domain containing adaptor protein B)
- ADD3 (adducin 3)
- CDKN1A (cyclin dependent kinase inhibitor 1A)
- CASP10 (caspase 10)
- SLF2 (SMC5/6 complex localization factor 2)
- ARAP2 (ArfGAP with RhoGAP domain, ankyrin repeat and PH domain 2)
- CDC42EP3 (CDC42 effector protein 3)
- TCERG1 (transcription elongation regulator 1)
- STAT5B (signal transducer and activator of transcription 5B)
- ARHGAP35 (Rho GTPase activating protein 35)
- JPT2 (Jupiter microtubule associated homolog 2)
- CAPZB (capping actin protein of muscle Z-line subunit beta)
- EIF1 (eukaryotic translation initiation factor 1)
- OPLAH (5-oxoprolinase, ATP-hydrolysing)
- ADRA1A (adrenoceptor alpha 1A)
- TSPAN3 (tetraspanin 3)
- DRAP1 (DR1 associated protein 1)
- ADCY1 (adenylate cyclase 1)
- CALR (calreticulin)
- ARL6IP4 (ARF like GTPase 6 interacting protein 4)
- SMNDC1 (survival motor neuron domain containing 1)
- ATP7A (ATPase copper transporting alpha)
- CABIN1 (calcineurin binding protein 1)
- POP4 (POP4 ribonuclease P/MRP subunit)
- FGFR2 (fibroblast growth factor receptor 2)
- PRR15L (proline rich 15 like)
- ADGRE3 (adhesion G protein-coupled receptor E3)
- CD207 (CD207 molecule)
- DAXX (death domain associated protein)
- CASP3 (caspase 3)
- ELK4 (ETS transcription factor ELK4)
- AASDHPPT (aminoadipate-semialdehyde dehydrogenase-phosphopantetheinyl transferase)
- COLEC11 (collectin subfamily member 11)
- TMCO1 (transmembrane and coiled-coil domains 1)
- ADRB2 (adrenoceptor beta 2)
- CISD1 (CDGSH iron sulfur domain 1)
- FBXO11 (F-box protein 11)
- CD7 (CD7 molecule)
- NUDT21 (nudix hydrolase 21)
- USP14 (ubiquitin specific peptidase 14)
- GFI1B (growth factor independent 1B transcriptional repressor)
- AIPL1 (AIP like 1 HSP90 co-chaperone)
- ACTR2 (actin related protein 2)
- MSH6 (mutS homolog 6)
- ICA1 (islet cell autoantigen 1)
- MNAT1 (MNAT1 component of CDK activating kinase)
- GUCY1A2 (guanylate cyclase 1 soluble subunit alpha 2)
- TOP2A (DNA topoisomerase II alpha)
- FRZB (frizzled related protein)
- C2CD2 (C2 calcium dependent domain containing 2)
- CHD3 (chromodomain helicase DNA binding protein 3)
- BLCAP (BLCAP apoptosis inducing factor)
- ATP9A (ATPase phospholipid transporting 9A)
- CRYZ (crystallin zeta)
- TCF3 (transcription factor 3)
- COA1 (cytochrome c oxidase assembly factor 1)
- CR2 (complement C3d receptor 2)
- CTNND1 (catenin delta 1)
- CD24 (CD24 molecule)
- AARS1 (alanyl-tRNA synthetase 1)
- TPD52L2 (TPD52 like 2)
- LINC01565 (long independently transcribed non-coding RNA 1565)
- AFF1 (ALF transcription elongation factor 1)
- JMJD6 (jumonji domain containing 6, arginine demethylase and lysine hydroxylase)
- AGK (acylglycerol kinase)
- FRMPD1 (FERM and PDZ domain containing 1)
- TRAPPC6A (trafficking protein particle complex subunit 6A)
- PLOD3 (procollagen-lysine,2-oxoglutarate 5-dioxygenase 3)
- DBP (D-box binding PAR bZIP transcription factor)
- PHGDH (phosphoglycerate dehydrogenase)
- NALF2 (NALCN channel auxiliary factor 2)
- SLC25A46 (solute carrier family 25 member 46)
- CLCA1 (chloride channel accessory 1)
- FERMT2 (FERM domain containing kindlin 2)
- ATP2C1 (ATPase secretory pathway Ca2+ transporting 1)
- DEGS1 (delta 4-desaturase, sphingolipid 1)
- CD3G (CD3 gamma subunit of T-cell receptor complex)
- CCHCR1 (coiled-coil alpha-helical rod protein 1)
